Gene list: Pause Early Blockade Pluripotency GSE89975 1
Species: Homo sapiens
Database: Enrichr library RNAseq Automatic GEO Signatures Human
Study: GSE89975
Set type: genes differentially expressed between conditions of a GEO RNA-seq study

Up-regulated or higher (250):
ABCA8, ABCC3, ABHD4, ABI3BP, ADAMTS2, ADAMTS5, ADCY9, ADGRD1, ADM, ADRA2A, ALDH1L2, ALPK2, ANGPTL2, ANPEP, ANTXR1, ANXA5, ARHGAP24, ARHGAP6, ARID5B, ASS1, ATF5, B4GALT1, BMERB1, BOC, C1orf198,
C1R, C1S, C3, CACNA1C, CACNA1G, CBLB, CCDC144BP, CD109, CD55, CDH11, CDR1, CEBPB, CEMIP, CLEC2B, CMYA5, COL16A1, COL1A1, COL5A3, COL6A1, COL6A2, COMP, CREBRF, CRISPLD2, CRLF1, CSF1,
CSGALNACT1, CTSF, CUL4B, CYBRD1, CYP1B1, DACT1, DAPK2, DDR2, DIPK1A, DPYSL2, DUSP10, ELN, EMILIN2, EMX2, ENPP2, EPAS1, EPS8, F2R, FAM167A, FAM43A, FAT4, FBLN2, FBLN5, FBN1, FBXO32,
FGF14, FGF7, FLG, FLRT2, FOXL2, FRAS1, FSTL1, GCNT4, GLRX, GPC4, GPM6B, GPNMB, GREM1, GREM2, GRIA3, H3C3, HDAC5, HECW2, HEG1, HLA-A, HMOX1, HSPG2, HTRA1, HTRA3, ID2,
ID4, IGFBP3, IGFBP7, IL1R1, IRS2, IRX3, IRX5, ISLR, ITGA11, ITGA8, ITGBL1, JDP2, KAZALD1, KCNJ2, KCNJ8, KCNK2, KCTD12, KDM7A, KLF4, KLHL24, LAMA2, LAMA4, LAMB2, LHFPL6, LIMS2,
LRP1, LRRC2, LRRC32, LRRK2, LTBP1, LTBP2, MAB21L1, MAGI1, MALT1, MASP1, MEDAG, MEGF6, METRNL, MFAP5, MINDY2, MKNK2, MKX, MLLT3, MMP2, MMP3, MN1, MOXD1, MR1, MTURN, MXRA5,
MYO1B, MYO1D, NATD1, NFASC, NID2, NIPAL2, NLGN1, NR4A3, OLFM2, OLFML3, OSR2, PAM, PAMR1, PAPPA, PAX3, PCDH18, PCDHGA11, PCDHGA12, PCDHGB5, PCK2, PDGFRB, PID1, PLA2R1, PLCB4, PLPP3,
PLPPR4, PMP22, PODN, PPP1R3C, PRKG1, PRUNE2, PTGIS, PTGS1, PTK7, PTPRG, PTPRM, PXDC1, RAB11FIP2, RARG, RASSF8, RCAN2, RECK, RGL1, RPS6KA2, SAMD11, SERPINE2, SERPING1, SGCD, SH3PXD2A, SHOX2,
SLC1A5, SLC22A23, SLFN12, SLIT3, SMAD6, SMG1P3, SNED1, SNTB1, SNX29, SNX9, SOCS2, SPATA13, SRPX, STAMBPL1, STAT1, STAT2, STC2, STEAP2, STS, SVEP1, SYCP2, SYNE1, SYNE3, SYNPO2, SYT14,
TBX15, TGFBI, THBD, THBS2, TIMP1, TIMP3, TLR4, TMEM119, TMEM47, TMTC1, TNFRSF11B, TNXB, TWIST2, UBE2L6, UNC5B, USP53, VGLL3, VSIR, VSTM4, WNT2, ZCCHC24, ZNF229, ZNF37A, ZNF521, ZNF528

Down-regulated or lower (250):
CCDC85C ZNF185 CDH6 E2F8 SMC4 ARSJ PNMA8A SNRPA P3H2 SIX1 SLC2A1 NCAM1 STEAP3 MYBL1 H1-4 BCCIP SCN3A HAPLN1 KBTBD8 EPHA2 HOXC8 SLC4A4 KIF20B NEDD9 FXYD6
FAM107B SINHCAF POTEI MCM3 REEP2 FERMT1 TRIP13 POLR3G HYI PLK2 MLLT11 B4GALT6 SCD HSP90AA1 DDX39A FGD6 MCM8 NOL4L CTSC HELLS AMOT EPHB2 MECOM POLQ RGS4
NEDD4L PA2G4 NETO2 HNRNPR EMB PRMT1 UCHL1 CBX5 DHCR24 CDCP1 PRAG1 KSR1 ANP32E BDNF H3C6 LCORL PDE1C ATAD5 PDE10A SMS WWC1 ARHGAP22 CARD11 CDH4 ADGRG6
SCN9A EZH2 GGH IGF2BP1 ANXA3 COL18A1 PTPRF SLC29A1 ADAM19 PLAU CCT8 CPA4 MYOCD KNL1 CYP2S1 MEX3A MYEF2 SERPINB9 LMNB1 MCAM HOXB4 AFAP1L1 KRT8 PCDH10 DOCK4
MAB21L2 TBC1D2 ARHGAP42 PTN SRPK1 DNA2 MTHFD1 DBF4 ITGA6 EHD4 PCDHGB6 NAA15 TMPO NRK PRSS35 ARHGDIB SLC19A1 EPPK1 FAT3 NRG1 ERG HMGA2 CADM1 SHISA2 DLGAP5
ZFHX4 BNC1 MCM10 SMAP2 TRIM6 STK39 INHBB ZNF804A FADS2 FAR2P2 ABLIM1 CDCA7 RPL9P8 HBEGF ZNF711 NDC1 RGPD1 TRIM14 FRMD5 TRH ATAD2 JUN SLC16A9 SMAD3 CKAP2
BLM UCHL5 MRPL1 SAPCD2 COL11A1 GSTT2B NR2F2 SYNPO PCDH7 HMMR PTGS2 GMNN ENO2 KLHL23 KRT18 PKNOX2 NFE2L3 EDIL3 FBN2 TJP2 FOXF1 VEPH1 FAM111B ERAP2 SKA2
GFRA1 GINS1 EPHA5 RRP15 FKBP5 ZNF462 SACS RRM2 APBA2 TENM3 GPRC5A SOX9 ENC1 PLCXD1 DEF6 EFNB2 CDH2 HAS2 FLI1 NOLC1 SIM2 RFC3 ACTG2 PAICS TRHDE
INHBA LBR HOXA7 GALNT6 GAS2L3 HOXB3 PLEKHA2 MPP7 ITGB3 MSI2 STK26 BMAL2 PDGFC HOXB6 DSG2 SDC1 CDC20 CLDN1 PKIA KCNG1 LIF SYNE2 TOM1L1 FABP5 CIP2A
GABRB1 MB21D2 GDF6 MET CDC7 PM20D2 STMN3 CD274 GDF5 WNT2B RASGRF2 ODC1 PFAS TBX3 SOX11 ZMYND8 DMD ELOVL2 SALL2 SCAMP5 KLF5 EPB41L3 SVIP MATN2 ELOVL6
